Set: 5-Azacytidine_SW 1271
Species: Homo sapiens
Database: Harmonizome dataset Tahoe Therapeutics Tahoe 100M Perturbation Atlas
Description: 5-Azacytidine perturbation in SW 1271 cell line (Tahoe Therapeutics)
Set type: drug perturbation
Association: gene-drug perturbation associations by differential expression of gene following drug perturbation
Measurement: gene expression by RNA-seq

Increased expression (100):
- CANX (calnexin)
- TAF1D (TATA-box binding protein associated factor, RNA polymerase I subunit D)
- HNRNPA2B1 (heterogeneous nuclear ribonucleoprotein A2/B1)
- HSP90B1 (heat shock protein 90 beta family member 1)
- VIM (vimentin)
- SLC2A3 (solute carrier family 2 member 3)
- PTMA (prothymosin alpha)
- TPR (translocated promoter region, nuclear basket protein)
- GBE1 (1,4-alpha-glucan branching enzyme 1)
- TOP2A (DNA topoisomerase II alpha)
- ENO1 (enolase 1)
- ELL2 (elongation factor for RNA polymerase II 2)
- CXCL8 (C-X-C motif chemokine ligand 8)
- GOLGA4 (golgin A4)
- PABPC1 (poly(A) binding protein cytoplasmic 1)
- AKAP12 (A-kinase anchoring protein 12)
- AFF4 (ALF transcription elongation factor 4)
- CALU (calumenin)
- BZW1 (basic leucine zipper and W2 domains 1)
- G3BP1 (G3BP stress granule assembly factor 1)
- CLTC (clathrin heavy chain)
- PRRC2C (proline rich coiled-coil 2C)
- ESYT2 (extended synaptotagmin 2)
- APLP2 (amyloid beta precursor like protein 2)
- CALR (calreticulin)
- XRN2 (5'-3' exoribonuclease 2)
- CENPF (centromere protein F)
- ASPH (aspartate beta-hydroxylase)
- HSP90AB1 (heat shock protein 90 alpha family class B member 1)
- GFPT1 (glutamine--fructose-6-phosphate transaminase 1)
- PKM (pyruvate kinase M1/2)
- SERPINE1 (serpin family E member 1)
- PYGL (glycogen phosphorylase L)
- YBX3 (Y-box binding protein 3)
- LDHA (lactate dehydrogenase A)
- P4HA1 (prolyl 4-hydroxylase subunit alpha 1)
- PRC1 (protein regulator of cytokinesis 1)
- HNRNPH1 (heterogeneous nuclear ribonucleoprotein H1)
- PGK1 (phosphoglycerate kinase 1)
- HNRNPU (heterogeneous nuclear ribonucleoprotein U)
- SPAG9 (sperm associated antigen 9)
- RAD50 (RAD50 double strand break repair protein)
- NPM1 (nucleophosmin 1)
- BIRC6 (baculoviral IAP repeat containing 6)
- CREBRF (CREB3 regulatory factor)
- RPS3 (ribosomal protein S3)
- GOLGB1 (golgin B1)
- TNKS (tankyrase)
- MATR3 (matrin 3)
- CEP250 (centrosomal protein 250)
- SCRN1 (secernin 1)
- ITCH (itchy E3 ubiquitin protein ligase)
- SKIC3 (SKI3 subunit of superkiller complex)
- HSPA5 (heat shock protein family A (Hsp70) member 5)
- CKAP5 (cytoskeleton associated protein 5)
- TTC3 (tetratricopeptide repeat domain 3)
- LCORL (ligand dependent nuclear receptor corepressor like)
- RSF1 (remodeling and spacing factor 1)
- YWHAE (tyrosine 3-monooxygenase/tryptophan 5-monooxygenase activation protein epsilon)
- EIF1 (eukaryotic translation initiation factor 1)
- GOLIM4 (golgi integral membrane protein 4)
- WDR26 (WD repeat domain 26)
- TXNRD1 (thioredoxin reductase 1)
- SET (SET nuclear proto-oncogene)
- CHD1 (chromodomain helicase DNA binding protein 1)
- SEPTIN7 (septin 7)
- RPS27A (ribosomal protein S27a)
- ZNF24 (zinc finger protein 24)
- RPS8 (ribosomal protein S8)
- YWHAZ (tyrosine 3-monooxygenase/tryptophan 5-monooxygenase activation protein zeta)
- SEC23A (SEC23 homolog A, COPII component)
- ZMYND8 (zinc finger MYND-type containing 8)
- NGLY1 (N-glycanase 1)
- PPP1R15A (protein phosphatase 1 regulatory subunit 15A)
- HNRNPC (heterogeneous nuclear ribonucleoprotein C)
- ANKRD37 (ankyrin repeat domain 37)
- AKAP13 (A-kinase anchoring protein 13)
- CEP192 (centrosomal protein 192)
- KLHL24 (kelch like family member 24)
- SMC4 (structural maintenance of chromosomes 4)
- ARFGEF1 (ARF guanine nucleotide exchange factor 1)
- ARIH1 (ariadne RBR E3 ubiquitin protein ligase 1)
- PPIG (peptidylprolyl isomerase G)
- KTN1 (kinectin 1)
- SRRM2 (serine/arginine repetitive matrix 2)
- ASH1L (ASH1 like histone lysine methyltransferase)
- MNAT1 (MNAT1 component of CDK activating kinase)
- CNOT2 (CCR4-NOT transcription complex subunit 2)
- CLINT1 (clathrin interactor 1)
- ACAP2 (ArfGAP with coiled-coil, ankyrin repeat and PH domains 2)
- RPL26 (ribosomal protein L26)
- MKI67 (marker of proliferation Ki-67)
- CEP57 (centrosomal protein 57)
- PICALM (phosphatidylinositol binding clathrin assembly protein)
- TAOK3 (TAO kinase 3)
- PAPOLA (poly(A) polymerase alpha)
- TBC1D15 (TBC1 domain family member 15)
- NAP1L1 (nucleosome assembly protein 1 like 1)
- S100A9 (S100 calcium binding protein A9)
- TXN2 (thioredoxin 2)

Decreased expression (100):
GAPDH, INTS6, DST, ZC3HAV1, IMMP2L, PHLDB2, ZSWIM6, EXT1, RBM39, HMGA2, HDAC9, NDRG1, PALM2AKAP2, SRGAP1, KCNMA1, RABGEF1, ZNF207, RALY, N4BP2L2, NFKBIZ, SAMD4A, RIGI, EGR1, MAPKAP1, MSANTD3,
NABP1, OSMR, VCL, ARHGEF28, ANXA1, NKTR, NEDD4L, DYNLRB1, PCNX4, PHF20, ZBTB20, GPRC5A, SLC35F3, DCBLD2, ATG7, RDX, TANC2, RABGAP1, ATXN1, SRSF3, TUBB4B, SATB2, ZNF609, ENO2, LMO7,
TNRC18, DDX17, NEDD4, NALCN, POTEF, IRAK2, LRRC49, MAP4K4, WDPCP, PCED1B, TMSB10, ABTB2, FAF1, NUP155, ANKRD11, TRA2A, RNASEH2A, PRKAR1B, AGAP1, LAMA5, TBC1D22A, RTN3, E2F3, RUNX1, SGMS1,
ASAP2, UBE2Z, PNISR, SCLT1, BMPR2, TCP11L1, NAV3, NAA50, GPHN, KLF12, SMCHD1, SOS1, PRKCA, CDK5RAP2, TPCN1, STARD13, CTTN, YAP1, GATAD2B, IGF2, CLYBL, BIRC3, KPNA4, USP53, RPS10
